Organism: Homo sapiens
Source: Enrichr library LINCS L1000 Chem Pert
Set type: genes differentially expressed after treatment with a drug or compound
Resource: https://clue.io/

Up-regulated or higher (11):
- DCTN5 (dynactin subunit 5)
- ADCK2 (aarF domain containing kinase 2)
- ICAM3 (intercellular adhesion molecule 3)
- CRB1 (crumbs cell polarity complex component 1)
- AP3S2 (adaptor related protein complex 3 subunit sigma 2)
- ZNF821 (zinc finger protein 821)
- PTK2B (protein tyrosine kinase 2 beta)
- FYN (FYN proto-oncogene, Src family tyrosine kinase)
- APEH (acylaminoacyl-peptide hydrolase)
- CACNA1F (calcium voltage-gated channel subunit alpha1 F)
- SPATA6 (spermatogenesis associated 6)

Down-regulated or lower (15):
- AKAP13 (A-kinase anchoring protein 13)
- ANK1 (ankyrin 1)
- AURKA (aurora kinase A)
- BCLAF1 (BCL2 associated transcription factor 1)
- DDX31 (DEAD-box helicase 31)
- FNDC3A (fibronectin type III domain containing 3A)
- H2BC8 (H2B clustered histone 8)
- MTCL1 (microtubule crosslinking factor 1)
- TMCO1 (transmembrane and coiled-coil domains 1)
- ZNF783 (zinc finger protein 783)
- ZNF787 (zinc finger protein 787)
- ZNF79 (zinc finger protein 79)
- ZNHIT2 (zinc finger HIT-type containing 2)
- ZNHIT3 (zinc finger HIT-type containing 3)
- ZNHIT6 (zinc finger HIT-type containing 6)

Gene set: CPC018 HT29 6H-BRD-A15914070-10.0
